WAY-161503
Homo sapiens, Enrichr library LINCS L1000 Chem Pert Consensus Sigs

Set type: genes differentially expressed after treatment with a drug or compound
Resource: https://maayanlab.cloud/sigcom-lincs/#/Download

Up-regulated or higher (249):
LRRC17, GPM6B, GGH, LPAR1, SLC15A2, FGA, KANK2, SORD, GINS1, UPK1B, ZNF331, GPR37, GSE1, NUP93, MSMB, ZNF652, NDE1, RGS17, MFAP4, ABCD3, PITPNC1, CD81, FNBP1, TMEM106B, HOMER1,
MYCBP, MBNL2, DLK1, TBC1D16, NPY1R, NELL2, TFPI2, RGS16, ITIH2, APOH, KYAT3, MOXD1, AUTS2, ITM2A, EIF5, PHLDA1, PLPP3, BID, ABAT, EAF2, ARPC1B, OLFM1, TMEM50B, SIRT3, APOBEC3G,
ID1, TIMM17B, MSH6, PPBP, GPX2, KAZN, SAMSN1, SLC27A5, CALB1, PCCA, FGFR3, TMEM47, NUP85, ADAT1, MFHAS1, HOPX, TGIF1, PDGFC, LAPTM4B, RHOBTB3, MET, JPT1, ASXL2, CD19, SLC35E3,
COL4A5, FZD10, EIF1AY, PCOLCE, TXNDC9, HSD11B1, CXCL13, CHP1, NFATC3, ANKRD11, COL6A3, CH25H, ABHD6, CFHR2, NRN1, NUDCD3, DNAJB6, MAP7, LAPTM4A, CST1, PLEKHA5, PPP2R3C, EGR2, ADGRG2, AKIRIN1,
ABCC4, CUX2, CYBA, COLEC11, FKBP3, BDH2, FBXO11, TMC6, FZD1, CYP4B1, P2RX5, CTR9, BCL11B, GALNT11, TUBB2B, SELENOP, FBLN1, UTP18, UST, PCYOX1, ARL3, POGLUT2, TCF21, PTCH1, ARG1,
MXRA7, AEBP1, TCTN1, RELN, PRKCQ, CACNA2D2, GINS2, SEMA3C, C7, RXYLT1, MFSD12, EHD3, STK10, CYTIP, RBP1, HMGN4, ID4, CDC20, PROX1, NEFH, COL1A2, FBN2, ROBO1, MNAT1, PCDH9,
RARRES2, COCH, SERPINF1, FGGY, LTBP1, FHOD3, PTPN13, CFDP1, PIK3CA, RPS4Y1, ZIC1, TSEN2, ENOPH1, BCHE, SMS, SEMA5A, DNMT3B, LAMB1, RPAP3, SPAG16, COL4A3, ALDOC, CDH1, LPAR2, LBP,
STEAP3, PPP2R5C, ZFP36L1, PERP, PTGDS, PAX5, SEMA4C, TCF12, SYT1, BASP1, USP13, PON2, NEBL, PAK1IP1, MSH2, PPM1H, SLC14A1, NASP, POU2AF1, HSPA2, CFAP298, AQP9, FTH1, TSPYL5, DCPH1,
SOCS2, CDKN1B, CPA3, LSAMP, DPY19L4, KRCC1, AP2A2, HMG20B, IGFBP6, SEC14L1, CFH, RFC2, NAP1L4, TMT1A, CPB2, CXCL14, ADD3, GUCY1A1, RAB40B, MAP9, IARS2, RAB21, MATN2, TFAP2A, ZBTB20,
ADH5, IPO5, PSPH, FBLN5, TSPAN8, NELL1, NFIC, CCT6A, ZNF586, BZW1, PVALB, STK38, RIC8A, TSPAN13, DDX3Y, PTPRC, IQCE, TIMM9, CMTM6, ALDH5A1, SCUBE2, NOTCH1, TMEM231, KDM5D

Down-regulated or lower (244):
MICA FLNB LIF ACOX2 AAMDC S100A8 FCER1G CTSG TOR1A MGAM PRSS8 AMDHD2 PLK2 APOBEC3B SPEN CXCL2 GOLM1 IFI27 CXCL10 S100A7 RNASE2 ZNF189 PDLIM5 MUC4 PI3
SERPINB2 IFIT1 BTAF1 PGF TNFSF10 ANXA1 MAP4K4 USP3 LCN2 RPL35 ADAMTS5 HOXB7 CA12 YWHAE SC5D PMEPA1 LGALS2 CSTA BST2 PDZK1IP1 RNF167 NFIL3 TNFRSF10B REG1B ARF3
JUND CDKN2A TNIP1 REEP5 GLA KLK11 KRT14 SGK1 TMED3 GNAS MYH9 PLIN1 DEPP1 S100A10 CD1D PTPRE MAMLD1 SCG2 CDC42EP1 SAMD4A CRK TMSB15A IGFBP2 MLLT11 NDUFB8
SORBS2 ARHGAP29 AXL GSTA1 CA2 NR5A2 KCTD5 RPL10 IFI6 NUPR1 CXCL11 FOSB SRC PDLIM4 MX2 MICB ARMCX1 SVIL FOXJ3 MGST3 PLOD2 ATF7IP MGP RAPGEF2 MFGE8
DHRS2 IFI44L AOPEP SLC39A4 IFIT3 ITIH5 TUFT1 GABRE SH3TC1 ASNS VTCN1 TDRD7 DLD NPR3 KLK8 IFIT5 ARPP19 REG1A CHST1 ALDH1A3 MCAM SMAD1 KRT16 MTMR11 CD36
COXFA4L2 STK38L UGT2A3 CALCOCO2 HDAC9 CRIM1 S100A9 PLAAT3 SCGB2A2 KLK5 FMOD CKAP4 KLK10 HSPG2 MAPK6 ARHGAP32 OLFML2A AKR1B10 GAB2 CYBB SLC31A2 SAMHD1 KLF2 FGFBP1 MS4A3
S100A14 HERPUD1 FBXL12 SCYL3 CNPY3 LSM5 REG3A KCTD12 E2F2 GCG MAB21L2 ODAM CLTB SST CRYAB CCL20 DDIT4 INAVA CHPT1 SFTPB COL11A1 MTUS1 CRLF1 SMC1A KLF4
RGS5 IL18 CAPN2 PAK1 ASPN PLN ADAMTS1 DGAT1 CD200 GHITM PLAC8 GATA6 MT1E ADIPOQ MEF2A DEFB1 IFI44 MS4A6A RAB25 HMGCS1 NPTX2 PRDX2 IFRD2 ATF3 SCGB1D2
CASP7 MX1 SYNM TNFAIP2 NAT1 CAVIN3 HOXC6 CDH13 ISG15 MFAP5 COL15A1 CD40 OAS2 MSLN TRIB3 COL5A2 SERPINA3 EMP3 PMP22 PDCD4 CRIP1 MDFIC PITX1 VPS28 ADAMDEC1
TGM1 TM4SF20 FXYD3 MRPS16 KCTD14 PTP4A3 CADM1 EFNA1 HERC5 GSAP DOCK4 LGALS4 EMX2 SLC6A8 CST3 PEA15 SQOR PMM2 IDO1
